HNF4G OE LNCAP HUMAN GSE85557 RNASEQ DOWN
Homo sapiens, ChEA3 benchmark signatures

Content: genes that go down after a single transcription factor is knocked out, knocked down or overexpressed (GEO study)

Genes (261):
ACADVL, ACAT1, ACKR3, ACTG1, ADGRG6, AFF4, AHNAK, AIDA, ALDH3A2, ALDH6A1, ALDH9A1, APLP2, APP, ARL6IP1, ARL6IP5, ARPP19, ASPH, ATP5F1A, BLOC1S6, BMPR2, BNIP3L, BTG1, CALD1, CALM1, CALM2,
CAND1, CAPN1, CAPZA2, CBX5, CCDC14, CCNG2, CCNI, CD164, CD9, CDC42BPB, CIRBP, CLSTN1, COBLL1, COL6A1, COX7A2, CPNE3, CRAT, CTBP2, CTNNA1, CTNNB1, CTSB, CUX1, DAB1, DBN1, DCTN4,
DDC, DDX17, DDX5, DENND1B, DNAJC5, EEF1A1, EEF1A2, EEF1G, EEF2, EHF, EID1, EIF3CL, EIF3E, EIF3L, ELOVL5, EMB, EPB41L1, ERBB2, ERGIC1, ERLIN2, ETFA, F11R, FARP1, FBXL17, FLNA,
FLNB, FLOT2, FOLH1, FOXA1, FOXN3, FOXO3, FTL, FZD4, GABARAP, GAGE2E, GNAS, GNB1, GNS, GOLM2, GRB10, GTF2I, H1-0, H2BC21, H3-3A, H3-3B, HOXB13, HSD17B7P2, HSDL2, IRF2BPL, KAT6B,
KCNJ3, KDM6A, KIAA0232, KIAA0319L, KIAA1191, KIF5B, KMT2C, LAMC1, LAMP2, LDOC1, LIN7A, LPP, LTBP3, LTN1, MANEA, MAOA, MAP1B, MARCKSL1, MIPOL1, MME, MMP16, MT-ATP6, MT-CO1, MT-CO3, MT-CYB,
MT-ND1, MT-ND5, MTRNR2L12, MYH10, MYL6, MYLK, MYO6, NBPF14, NBR1, NDFIP1, NDUFB4, NFIA, NFIX, NIPSNAP3A, NOTCH3, NPEPPS, NRP1, NRXN1, NUCB2, NUMA1, OGFRL1, PAK2, PDCD6IP, PHF12, PHYH,
PIK3CD, PIK3R3, PLCB4, PLEKHB1, PLGRKT, PLXDC2, PPDPF, PPFIA2, PRDX2, PRDX3, PREX1, PRKD1, PTPN18, PXMP2, QSOX1, RAB11A, RAB1B, RACK1, RAD21, RBBP4, RBBP7, RCN2, RDH11, RERE, RHOA,
RPL10A, RPL12, RPL13A, RPL17, RPL21, RPL23, RPL26, RPL3, RPL34, RPL37, RPL37A, RPL39, RPL4, RPL7, RPL9P8, RPLP0, RPLP1, RPS11, RPS15A, RPS18, RPS20, RPS21, RPS24, RPS25, RPS27,
RPS3A, RPS4X, RPS6, RPS7, RPS8, SACS, SCAF11, SCARB2, SDCBP, SELENBP1, SERINC1, SESN3, SEZ6L2, SH3RF1, SKP1, SLC25A29, SLC25A6, SLC30A4, SLC35E2B, SLC44A1, SMARCE1, SMIM14, SOX4, SPATA20, SPECC1,
SPINT2, SPTAN1, SRP14, ST13, STAT3, STEAP2, STMN1, STXBP5L, SUMO2, SVIP, TANC1, TBL1XR1, TBX3, TIMP2, TMBIM6, TMEM132A, TMEM38B, TMEM59, TNFRSF19, TP53INP1, TPT1, TTC3, TWF1, UAP1, UBE2H,
UHMK1, USP22, USP9Y, UTRN, VGLL4, YAP1, YWHAQ, YWHAZ, ZC3H11A, ZKSCAN1, ZNF217
